# lomefloxacin-3620

Organism: Homo sapiens
Source: Harmonizome dataset CMAP Signatures of Differentially Expressed Genes for Small Molecules
Set type: small molecule perturbation
Association: gene-small molecule associations by differential expression of gene following small molecule perturbation
Measurement: gene expression by microarray

Increased expression (99):
- ABCB4 (ATP binding cassette subfamily B member 4)
- ABCC3 (ATP binding cassette subfamily C member 3)
- AHCYL1 (adenosylhomocysteinase like 1)
- ALDH1L1 (aldehyde dehydrogenase 1 family member L1)
- ASIC4 (acid sensing ion channel subunit family member 4)
- BCL2 (BCL2 apoptosis regulator)
- BICDL1 (BICD family like cargo adaptor 1)
- BRME1 (break repair meiotic recombinase recruitment factor 1)
- CALML3 (calmodulin like 3)
- CCKAR (cholecystokinin A receptor)
- CD58 (CD58 molecule)
- CD82 (CD82 molecule)
- CEACAM4 (CEA cell adhesion molecule 4)
- CEP41 (centrosomal protein 41)
- CLBA1 (clathrin binding box of aftiphilin containing 1)
- COL5A2 (collagen type V alpha 2 chain)
- CTIF (cap binding complex dependent translation initiation factor)
- CYTH1 (cytohesin 1)
- DAPK2 (death associated protein kinase 2)
- DGAT1 (diacylglycerol O-acyltransferase 1)
- DGCR5 (DiGeorge syndrome critical region gene 5)
- DOCK6 (dedicator of cytokinesis 6)
- DRD5 (dopamine receptor D5)
- DYRK1A (dual specificity tyrosine phosphorylation regulated kinase 1A)
- DYRK1B (dual specificity tyrosine phosphorylation regulated kinase 1B)
- ERCC2 (ERCC excision repair 2, TFIIH core complex helicase subunit)
- ETV2 (ETS variant transcription factor 2)
- GBP1 (guanylate binding protein 1)
- GLIPR1 (GLI pathogenesis related 1)
- GRM1 (glutamate metabotropic receptor 1)
- H6PD (hexose-6-phosphate dehydrogenase/glucose 1-dehydrogenase)
- HR (HR lysine demethylase and nuclear receptor corepressor)
- HSF2BP (heat shock transcription factor 2 binding protein)
- IFI27 (interferon alpha inducible protein 27)
- IFI6 (interferon alpha inducible protein 6)
- IL25 (interleukin 25)
- INPP5B (inositol polyphosphate-5-phosphatase B)
- INVS (inversin)
- ITGB3 (integrin subunit beta 3)
- KCNN1 (potassium calcium-activated channel subfamily N member 1)
- KLHL29 (kelch like family member 29)
- KRT17 (keratin 17)
- KRT2 (keratin 2)
- LEFTY2 (left-right determination factor 2)
- LLGL1 (LLGL scribble cell polarity complex component 1)
- LOC157562
- MAFF (MAF bZIP transcription factor F)
- MALL (mal, T cell differentiation protein like)
- MCF2L (MCF.2 cell line derived transforming sequence like)
- MMP12 (matrix metallopeptidase 12)
- MR1 (major histocompatibility complex, class I-related)
- MRC2 (mannose receptor C-type 2)
- MRPS12 (mitochondrial ribosomal protein S12)
- MXRA5 (matrix remodeling associated 5)
- NBL1 (NBL1, DAN family BMP antagonist)
- NDOR1 (NADPH dependent diflavin oxidoreductase 1)
- NOL12 (nucleolar protein 12)
- NSUN6 (NOP2/Sun RNA methyltransferase 6)
- NT5M (5',3'-nucleotidase, mitochondrial)
- NYX (nyctalopin)
- OGG1 (8-oxoguanine DNA glycosylase)
- OSBPL10 (oxysterol binding protein like 10)
- PAK4 (p21 (RAC1) activated kinase 4)
- PDLIM5 (PDZ and LIM domain 5)
- PEG10 (paternally expressed 10)
- PIAS2 (protein inhibitor of activated STAT 2)
- PIGN (phosphatidylinositol glycan anchor biosynthesis class N)
- PIP5K1A (phosphatidylinositol-4-phosphate 5-kinase type 1 alpha)
- PLAC4 (placenta associated 4)
- PORCN (porcupine O-acyltransferase)
- POU3F4 (POU class 3 homeobox 4)
- PTCH2 (patched 2)
- RAD52 (RAD52 DNA repair protein)
- RASA3 (RAS p21 protein activator 3)
- RRBP1 (ribosome binding protein 1)
- RXRB (retinoid X receptor beta)
- SERPINB3 (serpin family B member 3)
- SLC9A5 (solute carrier family 9 member A5)
- SNRNP200 (small nuclear ribonucleoprotein U5 subunit 200)
- SSBP1 (single stranded DNA binding protein 1)
- STAT5A (signal transducer and activator of transcription 5A)
- SUN1 (Sad1 and UNC84 domain containing 1)
- SYN2 (synapsin II)
- TDRD12 (tudor domain containing 12)
- TFR2 (transferrin receptor 2)
- TIMM8A (translocase of inner mitochondrial membrane 8A)
- TMC6 (transmembrane channel like 6)
- TMEM63A (transmembrane protein 63A)
- TRAPPC9 (trafficking protein particle complex subunit 9)
- U2AF2 (U2 small nuclear RNA auxiliary factor 2)
- ULK4 (unc-51 like kinase 4)
- VAMP1 (vesicle associated membrane protein 1)
- WNT10B (Wnt family member 10B)
- WSB1 (WD repeat and SOCS box containing 1)
- XPNPEP1 (X-prolyl aminopeptidase 1)
- ZBTB44 (zinc finger and BTB domain containing 44)
- ZNF639 (zinc finger protein 639)
- ZNF862 (zinc finger protein 862)
- ZSWIM1 (zinc finger SWIM-type containing 1)

Decreased expression (99):
- ADAMTS5 (ADAM metallopeptidase with thrombospondin type 1 motif 5)
- ADAP2 (ArfGAP with dual PH domains 2)
- ADGRE1 (adhesion G protein-coupled receptor E1)
- ADPRM (ADP-ribose/CDP-alcohol diphosphatase, manganese dependent)
- AHSP (alpha hemoglobin stabilizing protein)
- AMT (aminomethyltransferase)
- APOBEC3C (apolipoprotein B mRNA editing enzyme catalytic subunit 3C)
- ARID3B (AT-rich interaction domain 3B)
- ARPIN (actin related protein 2/3 complex inhibitor)
- ASAP1-IT1 (ASAP1 intronic transcript 1)
- BCO1 (beta-carotene oxygenase 1)
- BTBD8 (BTB domain containing 8)
- CALML5 (calmodulin like 5)
- CD53 (CD53 molecule)
- CDH10 (cadherin 10)
- CEND1 (cell cycle exit and neuronal differentiation 1)
- CHRNG (cholinergic receptor nicotinic gamma subunit)
- CNPY4 (canopy FGF signaling regulator 4)
- CRIP1 (cysteine rich protein 1)
- CYP2B7P (cytochrome P450 family 2 subfamily B member 7, pseudogene)
- DBR1 (debranching RNA lariats 1)
- DNAH7 (dynein axonemal heavy chain 7)
- DNMT3A (DNA methyltransferase 3 alpha)
- DOK5 (docking protein 5)
- DYSF (dysferlin)
- EGFL7 (EGF like domain multiple 7)
- ERN1 (endoplasmic reticulum to nucleus signaling 1)
- ETV7 (ETS variant transcription factor 7)
- EXOC6B (exocyst complex component 6B)
- FAM110B (family with sequence similarity 110 member B)
- FAM204A (family with sequence similarity 204 member A)
- FAM76A (family with sequence similarity 76 member A)
- FBXW12 (F-box and WD repeat domain containing 12)
- FOXF2 (forkhead box F2)
- FOXI1 (forkhead box I1)
- GCNT2 (glucosaminyl (N-acetyl) transferase 2 (I blood group))
- GNB1L (G protein subunit beta 1 like)
- GPRIN2 (G protein regulated inducer of neurite outgrowth 2)
- H1-3 (H1.3 linker histone, cluster member)
- H4C1 (H4 clustered histone 1)
- HDAC7 (histone deacetylase 7)
- HNRNPA3P1 (heterogeneous nuclear ribonucleoprotein A3 pseudogene 1)
- HOXA4 (homeobox A4)
- HOXB2 (homeobox B2)
- HROB (homologous recombination factor with OB-fold)
- HYAL1 (hyaluronidase 1)
- IFNA17 (interferon alpha 17)
- IL12RB1 (interleukin 12 receptor subunit beta 1)
- IL15RA (interleukin 15 receptor subunit alpha)
- IL18 (interleukin 18)
- KRT9 (keratin 9)
- LHX6 (LIM homeobox 6)
- LOC390998
- LOXL3 (lysyl oxidase like 3)
- LRRC61 (leucine rich repeat containing 61)
- MADCAM1 (mucosal vascular addressin cell adhesion molecule 1)
- MAGEA5P (MAGE family member A5, pseudogene)
- MAL (mal, T cell differentiation protein (MAL blood group))
- MEFV (MEFV innate immunity regulator, pyrin)
- MORN1 (MORN repeat containing 1)
- MRPL41 (mitochondrial ribosomal protein L41)
- MYL12A (myosin light chain 12A)
- MYOZ3 (myozenin 3)
- NDE1 (nudE neurodevelopment protein 1)
- NECTIN3 (nectin cell adhesion molecule 3)
- NPTX2 (neuronal pentraxin 2)
- NPY4R (neuropeptide Y receptor Y4)
- NUPR1 (nuclear protein 1, transcriptional regulator)
- ODAD2 (outer dynein arm docking complex subunit 2)
- OLFML2A (olfactomedin like 2A)
- OR1D2 (olfactory receptor family 1 subfamily D member 2)
- OR2B6 (olfactory receptor family 2 subfamily B member 6)
- PCDHA5 (protocadherin alpha 5)
- PCDHA9 (protocadherin alpha 9)
- PDE6B (phosphodiesterase 6B)
- PHEX (phosphate regulating endopeptidase X-linked)
- PIK3R5 (phosphoinositide-3-kinase regulatory subunit 5)
- PLEKHO1 (pleckstrin homology domain containing O1)
- PRKAA2 (protein kinase AMP-activated catalytic subunit alpha 2)
- PRR4 (proline rich 4)
- RELN (reelin)
- REM1 (RRAD and GEM like GTPase 1)
- RNPEPL1 (arginyl aminopeptidase like 1)
- SCGB2A2 (secretoglobin family 2A member 2)
- SERPINB5 (serpin family B member 5)
- SERPINF1 (serpin family F member 1)
- SLC38A12 (solute carrier family 38 member 12)
- SLC52A1 (solute carrier family 52 member 1)
- SPACA9 (sperm acrosome associated 9)
- STARD5 (StAR related lipid transfer domain containing 5)
- TAB1 (TGF-beta activated kinase 1 (MAP3K7) binding protein 1)
- TARP (TCR gamma alternate reading frame protein)
- TBKBP1 (TBK1 binding protein 1)
- TFAP4 (transcription factor AP-4)
- TNFRSF8 (TNF receptor superfamily member 8)
- TSC22D4 (TSC22 domain family member 4)
- VPS39 (VPS39 subunit of HOPS complex)
- ZFHX2 (zinc finger homeobox 2)
- ZSCAN2 (zinc finger and SCAN domain containing 2)
